Gene list: fluticasone 5311101 human GSE15823 sample 3090
Species: Homo sapiens
Database: Enrichr library Drug Perturbations from GEO
Study: GSE15823
Set type: genes differentially expressed after treatment with a drug or compound
Resource: http://www.ncbi.nlm.nih.gov/geo/

Up-regulated or higher (351):
MGST2, EEF2, COX6C, GSTP1, RPS18, RPL3, SYPL1, SLPI, RPS9, TUBA1A, SLC35A1, LAMC1, SEPTIN2, H3P6, UBC, CCDC69, RPL29, CLIC1, TAGLN, COX6B1, S100A2, U2AF1, TSPO, EIF3G, RPS4Y1,
RPL32, ABLIM1, IGFBP2, TXNIP, LMOD1, RPSA2, RAN, TSPAN1, KRT17, RPL17, RUVBL2, EEF1D, FUCA1, ADIRF, RPL37, HADHA, NACA, RPS17, AZGP1, RPS25, LYPLA2, RPL7, LAMA5, RPL4, RPL12,
USP32P1, FLNA, EIF3D, NPTN, ADH7, NFE2L1, MT1E, AKR1C3, GAPDH, RPS27, SUMO2, PLP2, SCRN1, ACTG2, HSPD1, CYP4B1, CIRBP, ALDH3B1, ADCY6, DSTN, DMBT1, IGFBP4, PRB4, DSP, MT1B,
CEBPB, PSMC1, RPL13A, ANXA8, CETN2, RPL21, RPS28, ALDH3A1, KRT15, PRELP, IRF6, MYOF, HEBP2, RPS3, SDC1, UBB, VPS26A, PIP, CLDN5, RPL18AP3, TPM1, RPL14, ZMYND10, SERPINB1, MYL6,
SERPINB3, MYH11, RNASE4, IGFBP5, RPL27, BTF3, TPM2, AKR1C1, SPARCL1, HSP90AB1, C1D, DDX17, PTPRK, CLDN4, RPL27A, CCL15-CCL14, ADD3, CPSF1, LCN2, SOD1, RPS7, PSMC5, S100A13, HNRNPH1, ELOB,
RPL6, DES, PSCA, GPX3, SNORA21, TPI1, RPL10A, SPAG6, TMT1A, LASP1, KRT8, DEPP1, CD9, MT1X, HIPK1, FCGBP, MAP1LC3B, LGALS3, RPS15, BNIP3L, MYL12B, MUC5AC, S100A11, POLR2I, RPL38,
KRT19, OTUD4, SERPINA3, SLC25A6, NDUFB1, CYB5R3, MAFF, LGALS7B, KRT4, RPLP2, CALCOCO2, NAP1L4, AHNAK, RPL41, PHB2, PFN1, FDPS, NRDC, CCND3, EIF3F, MUC1, VAMP8, RPS4X, KARS1, NUCLEOLIN,
PLN, RPS11, CAPN2, RPL36A, LAMP1, RPS3A, CRYAB, SFN, RPS12, PPIA, RPL31, RRAD, CRIM1, ENC1, CSTB, IGFBP3, MAOA, STOM, EIF4A2, CHMP2A, CTDSP2, LOC642817, RPS13, MFGE8, RPLP0,
MYH9, RPS6, ACTA2, RPS21, RPL11, RPL9, EIF3K, KRT13, CEBPD, RBP4, TMED2, GSN, CALM2, SAA1, PTTG1IP, AP2M1, PFDN5, XBP1, ID1, TSC22D3, MIA, EEF1A1, NUPR1, TCEAL4, RPS29,
FAM107A, VDAC3, PPIB, CLIC4, GEM, CHAD, KRT6A, RPL19, RPL37A, RPL13, ALDH2, TUBB4B, RPS14, HINT1, MT1F, RPL5, OS9, POSTN, LDHB, PROM1, DDX39B, MYL9, ACTG1, HDGF, YWHAH,
TSC22D1, RPS23, TOMM7, ANXA2P3, TALDO1, RPL22, ATP1B1, PALLD, PRDX1, GPX4, RPL34, DEK, SERPING1, MTUS1, WFDC2, TLE5, CTNNB1, PPP2R1A, TRIM29, DDR1, TXN, COMT, RPS19, NAP1L1, EEF1A2,
CD24, KRT18, SLC25A3, RPL36AL, NPM1, RHOA, PDE2A, APLP2, COX7A2, RPS24, EZR, PPL, ADH1A, DYNLL1, APOD, TAX1BP3, MT1H, COX7C, ID3, SPARC, RRAS, PRR4, RPLP1, CCN5, CFL1,
RPS5, RACK1, RPL15, RPS10, IFITM2, GPAA1, MORF4L2, SLC67A1, COX6A1P2, CLDN3, DUSP1, RPL8, DUT, TCEAL1, NNMT, R3HDM2, KRT5, CAVIN1, GLUL, RBM3, LYZ, RPL28, TMEM123, RPL24, BCLAF1,
SERPINF1, EEF1G, LAMA2, ADH1C, AQP3, ENO1, ANP32B, RPL18, SPINT2, HBB, RPL10, COX7A1, TPT1, FAU, CCN2, CLTA, CSRP1, MT1A, TMEM47, S100A10, RPS20, TACSTD2, FOXO1, MXI1, RPS2,
KLF9

Down-regulated or lower (249):
ACADM, ADAMTSL2, ADAR, AKAP17A, AKR1B1, ALDH9A1, ANXA6, AP2B1, APOBEC3C, APP, AQP1, AQP5, ARF4, ARPC2, ATF4, ATP2A3, ATP5ME, ATP6V0C, B2M, B4GALT1, BANF1, BGN, BSG, BST2, C1R,
C1S, CALR, CAP1, CBX6, CCL19, CCL5, CCNI, CD164, CD2, CD27, CD37, CD52, CD74, CD81, CD8A, CDC42EP1, CHRNB4, CLEC3B, CLSTN3, COL15A1, COL2A1, COL3A1, COL6A1, COL6A2, COPA,
COPE, CORO1A, COX8A, CRIP2, CS, CSF1, CSK, CST3, CTSH, CXCR3, CYAT1, CYBA, CYP2B6, DAP, DENND2B, DGCR6, DPT, ECHS1, EIF2AK2, EIF3CL, EMP3, EPOR, FBLN1, FBP1, FNDC3A,
FTH1, FTL, FUS, GABARAP, GNAI2, GNAS, GPNMB, GRK2, GSTA2, GSTM1, GUSBP11, HBA1, HERPUD1, HES1, HLA-A, HLA-C, HLA-DMA, HLA-DMB, HLA-DPA1, HLA-DPB1, HLA-DQA1, HLA-DRA, HLA-DRB3, HLA-DRB4, HLA-E,
HLA-F, HLA-G, HLA-J, HMGCS2, HMGN2, HNRNPL, HPCAL1, HSP90B1, HSPB1, HTRA1, HYOU1, ID2B, IFI30, IFI44L, IFI6, IFITM1, IFITM3, IGHA1, IGHG4, IGHM, IGK, IGKC, IGLV3-25, IGLV@, IGSF9B,
IL2RG, IL32, IRF9, ISG15, ISLR, ITM2B, JCHAIN, JTB, JUND, JUP, KCNMB1, KDELR1, KDM5C, KRT14, LAPTM5, LCP1, LGALS1, LGALS3BP, LGALS9, LIPA, LITAF, LMO4, LOC100133583, LOC100290036, LOC100510361,
LOC100510519, LTB, LTBP4, LTF, LUM, MARCKSL1, MAZ, MDK, MGAT1, MGST3, MSMB, MSN, MUC5B, MUC7, MXRA5, MYLK, NBPF9, NCSTN, NDUFS5, NKG7, OAZ1, PCBP1, PCBP2, PCBP3, PCOLCE,
PGRMC1, PHGDH, PIGR, PIM2, PLCB2, PLEC, PLPP3, PLTP, PRB1, PRF1, PRH1, PRPF8, PSAP, PSMA6, PSMB9, PSME2, PTGDS, PTMS, PTPRC, PYCR1, RAC1, RAC2, REEP5, RNF187, RTEL1,
SCGB1A1, SEPTIN9, SERP1, SF3A2, SFI1, SLC12A2, SLC1A5, SMTN, SOD3, SPOCK2, SRGN, SRRM2, SSR4, STATH, SYN1, SYNGR2, TADA3, TAGLN2, TAPBP, TEX261, TFF1, TFF3, TGM2, TIMP1, TLN1,
TMBIM6, TMED3, TMED9, TMEM259, TMSB4X, TNIP1, TPD52L2, TPSAB1, TRAC, TRBC1, TRBC2, TRIM26, TRIM28, TUBA1B, TYMP, TYROBP, UCP2, USP9X, VCL, VIM, WARS1, WAS, WNT6, YWHAB
